Organism: Rattus norvegicus
Source: Enrichr library DrugMatrix
Set type: genes differentially expressed in rat or human cells and tissues after a compound
Resource: https://ntp.niehs.nih.gov/drugmatrix/

Up-regulated or higher (304):
Ndufb5 Plac8 Cd3d Rps8 Cd74 C1qbp Bzw1 Chpt1 Hypk Ddx27 Ctla2a Smim7 RGD1564906 Shmt2 Pgap6 Bri3 Smim14 Rps17 Atp5po Rps7-ps20 Popdc2 Ndufa5 Plrg1 Rbp1 Cycs
Tsen34 Psme2 Vps51 Dram2 Vps29 Gclm Scp2 Rdh16 Rcbtb2 LOC100910973 Chchd3 Arl8b Gpnmb Sec22b Tspan12 Ubl3 Hmga2 Psmb9 Nme2 Psma4 Rpsa Arf4 Maob Depp1 Hsd17b2
Cfl1 Pole4 Capn15 Rps6 Rps3a Gdi2 Psmc1 Scn4a Echs1 Cept1 Hdip1 Atp5mf Itih4 Tubb4b Trappc13 Vegfa Ebpl Cstb Dnajc9 Cp Slc25a3 Aldh3a2 Mmp2 Psma2 Ugdh
G6pc1 Atp6v1f C3 Rpl18 Sod1 Thada Ybx3 Acox1 Cdh1 Cxxc5 Cd53 Il1rap Pnp Cpt1a Fads1 Stt3b Tprg1l Sod2 Cxcl9 Marchf6 Dennd5a Tceal8 Acox2 RGD1565157 Slc40a1
SULT1C1 Nlrp6 Usp18 Perp Ces1c Rad23b Mtarc1 Itih3 Atp5mc1 Nqo1 Ndfip1 Urod Cfi Pts Psma1 Idi1 Msmo1 Atp5pb Mrpl41 Dusp7 Rps10 Cyp2c11 Fth1 Sult2a1 Aldh6a1
Cela1 Rpl10 Lypla2 Snrnp27 Sub1 Nfe2l2 Pacsin2 Grpel1 LOC690768 Hspe1 Eif4e2 Auh Lsm5 Cops4 Atp6ap2 C2 Kat2b Selenof Rps19 Zfand6 Acaa2 Rnls Lgals3 Hprt1 Calm2
Serpina3n Ywhah Tardbp Gk Mrpl18 Pgam1 Tacr1 Uba2 Vdac3 Stradb Comt Selenoi Ivns1abp Mrps35 Tgoln2 S100b Cdo1 Cdc50a Rheb Kcna2 RT1-Da Upb1 Jade1 Pxmp2 Sec11a
Rnf128 Prdx2 Ccl6 Ldha Pccb Polr2g Uqcrh Tm4sf4 Washc3 Cltc Fndc3a Itpa Fetub Clta Pigr Npc2 Sec23b Pcbp1 Dnaja2 C1qc Oaf Tmem14c Cib1 Psme1 Apoa1
Cdc42 Timm10 Avpr1a Stat3 Selenow Orm1 Micos10 Adora3 Gmfg Tmem50a Nipsnap3a Mrpl43 Plau Cyp2c22 Tmem97 Pacc1 Hmgcs1 Nsdhl Sc5d Ang Zc3h15-ps3 C4bpb Rnaset2 Tm9sf1 Nrep
Fmo5 Kynu Cd14 Spp2 Snrpel1 Esd RT1-DMb Ppp2r1b Cpq Phb2 Rps11 Cmpk1 Atp5f1c Akr7a3 Rack1 Psmb2 Ca3 Ube2b Id2 Farsb Cyp2c6 Fabp7 Fyttd1 Decr1 Eif2s2
Ankrd13c Rab5if Tmed9 Nt5e Tyrobp Ghdc Ndufb11 Hmgn1 Ctss Cyp51 Mtch2 Lamp2 Gnpnat1 Psma6 Adi1 Timm8a1 Apoa2 C5l1 Zfp598 Apcs Mdh2 Pgcka1 Fam98a C1qa C1qb
Ufsp2 Aif1 Timm23 Tmed7 Pabir1 Psma5 Nr0b2 Enpp2 Eci3 Vdac2 Pecr C1h19orf12 Creg1 Npm1 Gbe1 Rps5 Gamt Mbl1 Osbpl9 Etf1 Mrpl17 Usp5 Sdhb Pck1 Rpp14
Rps20 Fabp1 Hsbp1 Fech

Down-regulated or lower (296):
Aadac Abat Abcc2 Abcc6 Abhd14b Acaa1b Acadl Acadm Acads Acadvl Acat1 Acly Acp2 Acsl1 Acsl4 Acss2 Adh1c Agpat2 Agxt2 Akr1a1 Akr1c14 Akr1d1 Alad Alb Amfr
Anapc11 Aox1 Apoa5 Apoc1 Apoe As3mt Tat Atp5f1a Atp5mc3 Azgp1 Baat Babam2 Banf1 Bsg C18h18orf32 C9 C9h2orf69 Carhsp1 Ccdc22 Cd302 Cdc5l Cdv3l1 Cert1 Ces1e Cfap20
Churc1 Cideb Cisd1 Clpp Clu Cmbl Cope Cops6 Cops9 Copz1 Cox7a2l Cox7b Cpb2 Cpn1 Csad Ctdsp1 Cth Ctsc Cuta Cxcl12 Cyb5a Cyp2a2 Cyp2e1 Cyp3a23-3a1 Dcxr
Ddc Dgat2 Dhtkd1 Dmgdh Dnajc3 Uox Dpys Echdc2 Eef1b2 Ehhadh Eif5 Ephx1 Erlin1 Erp29 Ethe1 Faap24 Fads2 Fbxo9 Fcgrt Fcna Fgb Ftcd Furin G0s2 Gc
Gckr Gjb1 Gldc Gls2 Glyatl2 Gnb1 Gnmt Grhpr Gsta2 Gsta3 Guk1 Gys2 Haao Hacl1 Hadhb Hal Hao2 Havcr1 Hebp1 Hexa Higd2a Hikeshi Hnrnpm Hp Hpn
Hrg Hsd17b10 HSD3B Hspa5 Hspa8 Iah1 Ibsp Inhbe Insig2 Isca2 Ivd Kars1 Kdelr1 Khk Klkb1 Lamp1 Lamtor4 Lcat Lrp1 Ltap1 Macrod1 Mag Map2k5 Masp2 Mat1a
Mcee Mgat4b Mif Minpp1 Mrfap1 Mrpl15 Mrps25 Mrps33 Mrps5 Msrb1 Mst1 Mtarc2 Mvk Myd88 Naxd Ncln Ndufa3 Ndufb8 Nipsnap1 Nit1 Nlgn2 Nomo1 Nptxr Nr1h3 Nr1h4
Nr1i2 Nubp1 Os9 Oxr1 P4hb Pah Park7 Pbld1 Pcyt2 Pdia3 Pdia4 Pdia5 Pemt Pfkfb1 Pgrmc1 Phlda3 Phpt1 Pitpnb Pkig Pklr Plg Pmvk Polr2i Pon1 Pon2
Ppdpf Ppp1r3c Prdx4 Prelid1 Prodh1 Prodh2 Prph Psmb3 Psmb7 Psmc2 Psmd4 Psme4 Puf60 Rab17 Ran Rarres2 Rbbp7 Rcl1 Retsat Rexo2 RGD1565889 Rida Rnase4 Rpl23 Rpl32
Rpl39 Rpl6 Rps15 Sar1b Sarnp Scarb1 Sdc2 Sdf2l1 Sds Selenbp1 Selenop Sephs2 Serp1 Serpina3c Serpina3m Serpind1 Serping1 Sert1 Sertad1 Sigmar1 Slc22a1 Slc22a18 Slc22a7 Slc25a10 Slc25a30
Slc27a2 Slc2a2 Slc38a4 Slc46a1 Slc6a13 Slco2b1 Slpi Smad5 Snap25 Spcs3 Srd5a1 Srsf5 Stac3 Stap2 Stmp1 Suclg1 Sumo3 Swi5 Taldo1 Tbca Tcp1 Timm13 Tln1 Tm9sf2 Tmbim6
Tmem150a Tmem176a Tmem205 Tmem223 Tmem256 Tmem53 Tmpo Tram1 Tsc22d1 Tst Txn1 Ugt2b15 Ung Uqcc2 Urah Uso1 Usp38 Vkorc1 Vtn Wdr83os Ythdf3

Gene list: Nisoldipine-15 mg/kg in Water-Rat-Liver-3d
